Genes Down-Regulated By 0.32 Mg/Kg PDE10A Inhibitor In Cortex Of HdhQ175 Mice GSE89505
Mus musculus, Enrichr library HDSigDB Mouse 2021

Study: GSE89505
Set type: gene signatures collected for Huntington's disease research
Resource: https://www.hdinhd.org/

Genes (42):
- Acp5 (acid phosphatase 5, tartrate resistant)
- Atp6v1b1 (ATPase, H+ transporting, lysosomal V1 subunit B1)
- Brip1 (BRCA1 interacting protein C-terminal helicase 1)
- C2cd4a (C2 calcium-dependent domain containing 4A)
- C2cd4d (C2 calcium-dependent domain containing 4D)
- C3 (complement component 3)
- Ccdc180 (coiled-coil domain containing 180)
- Cfap77 (cilia and flagella associated protein 77)
- Dmrta2 (doublesex and mab-3 related transcription factor like family A2)
- Egr4 (early growth response 4)
- Fmo4 (flavin containing monooxygenase 4)
- Galnt2 (polypeptide N-acetylgalactosaminyltransferase 2)
- Gc (vitamin D binding protein)
- Glipr1 (GLI pathogenesis related 1)
- Hoxd1 (homeobox D1)
- Ifne (interferon epsilon)
- Ly6g6f (lymphocyte antigen 6 family member G6F)
- Mafa (MAF bZIP transcription factor A)
- Mc2r (melanocortin 2 receptor)
- Mmp8 (matrix metallopeptidase 8)
- Muc19 (mucin 19)
- Npffr1 (neuropeptide FF receptor 1)
- Pinlyp (phospholipase A2 inhibitor and LY6/PLAUR domain containing)
- Prg2 (proteoglycan 2, bone marrow)
- Prss27 (serine protease 27)
- Psmb11 (proteasome (prosome, macropain) subunit, beta type, 11)
- Ptpn18 (protein tyrosine phosphatase, non-receptor type 18)
- Rp1l1 (retinitis pigmentosa 1 homolog like 1)
- Sack1g (scaffolding CK1 anchoring protein G)
- Scand1 (SCAN domain-containing 1)
- Shbg (sex hormone binding globulin)
- Skor1 (SKI family transcriptional corepressor 1)
- Slfnl1 (schlafen like 1)
- Sppl2c (signal peptide peptidase 2C)
- Tbx5 (T-box 5)
- Tmem114 (transmembrane protein 114)
- Tpsb2 (tryptase beta 2)
- Tpte (transmembrane phosphatase with tensin homology)
- Unc5cl (unc-5 family C-terminal like)
- Vax1 (ventral anterior homeobox 1)
- Wnt8a (WNT family member 8A)
- Zcchc13 (zinc finger, CCHC domain containing 13)
